Gene list: PH-797804_SW 900
Species: Homo sapiens
Database: Harmonizome dataset Tahoe Therapeutics Tahoe 100M Perturbation Atlas
Description: PH-797804 perturbation in SW 900 cell line (Tahoe Therapeutics)
Set type: drug perturbation
Association: gene-drug perturbation associations by differential expression of gene following drug perturbation
Measurement: gene expression by RNA-seq

Increased expression (100):
CYP1B1 PTGS2 EXT1 SQSTM1 NAMPT ASPH TMEM156 SMAD3 VCL EREG CANX ABL2 FNDC3B MYH9 HIPK2 ITGA2 NTN4 TBC1D8 NPM1 TXNRD1 ZSWIM6 TPR NFE2L2 NR3C1 ATP2B1
GAPDH SOS1 RAB10 GLIS3 STC2 AHRR SEPTIN9 DCBLD2 YWHAZ PITPNC1 HSPA5 SSH1 NCOA7 SMYD3 NPAS2 HNRNPA2B1 GALNT2 LOXL2 HNRNPH1 DDX5 RASAL2 LTBP1 CRIM1 ARHGAP35 YWHAE
ITGA1 PRRC2C ARL6IP1 BZW1 HLA-B CDH11 APP ZC3HAV1 SVIL HIVEP2 CTNNA1 MKLN1 RAD21 TIPARP OSMR CLIP2 B2M RBM39 JARID2 ABCA1 TPT1 NXN KDM3A DST KLHL5
NIPBL RAB31 BICD1 IL6ST SIK3 GPATCH2L IER3 B4GALT5 ENO1 ENAH TAS2R14 CSNK1A1 ATF6 S100A10 CLTC HIF1A LPP SYT1 PALLD UGDH OGA SH3KBP1 LRMDA SPTBN1 LMNA

Decreased expression (100):
NDRG1, P4HB, MRPS6, TMEM165, FTH1, PHLDA1, VEGFA, POTEF, HILPDA, SLC5A3, PLIN2, PTMA, ENO2, ZFP36L1, SCD, HMGA1, GPRC5A, PAG1, LIMCH1, IGFBP3, HDGF, PFN1, RAB6A, FLNB, FAM13A,
LOX, RBPJ, SERPINE2, IGFBP5, EPS8, RPL21, APBB2, ATN1, MAP1LC3B, IRAK3, CITED2, IGF2, PDIA3, AKAP9, LGALS3BP, RIC1, RASSF8, HSPB1, TMSB10, TOB2, CTSD, MNT, RBMS3, TNFRSF6B, PIAS2,
MIDEAS, RNF145, RNASEH2A, MKNK2, KCNMA1, FOSB, GOLGA4, ZFP36, HLA-G, PGM3, TNFAIP2, AGRN, SREK1, CADM1, SRP54, MBNL2, TFG, MYO1B, COG5, PDPK1, PIK3C2A, ACTG1, ZCCHC7, CFAP96, FHIP1A,
NBEAL1, TBC1D20, HMGCS1, SSR4, SOS2, LRRC23, LY6E, SHC1, ADAM28, SLC43A3, TFPI2, ITPR1, ERO1A, ARF4, CFB, SOX5, INSIG2, ASTN2, SH3BGRL3, ARHGAP12, STT3A, MXD1, FOSL2, TAPBP, NUCB2
